# Topiramate

Organism: Homo sapiens
Source: Enrichr library Proteomics Drug Atlas 2023
Set type: proteins whose abundance changes after treatment with a compound
Resource: https://www.nature.com/articles/s41587-022-01539-0

Up-regulated or higher (144):
- DCBLD1 (discoidin, CUB and LCCL domain containing 1)
- KLHL23 (kelch like family member 23)
- ARL8A (ARF like GTPase 8A)
- ENKD1 (enkurin domain containing 1)
- DDN (dendrin)
- RELT (RELT TNF receptor)
- CNNM1 (cyclin and CBS domain divalent metal cation transport mediator 1)
- PTPRB (protein tyrosine phosphatase receptor type B)
- COL7A1 (collagen type VII alpha 1 chain)
- BRMS1L (BRMS1 like transcriptional repressor)
- ILRUN (inflammation and lipid regulator with UBA-like and NBR1-like domains)
- INO80D (INO80 complex subunit D)
- TRIM68 (tripartite motif containing 68)
- JAG2 (jagged canonical Notch ligand 2)
- ZDHHC23 (zDHHC palmitoyltransferase 23)
- KLF3 (KLF transcription factor 3)
- ERVK3-1 (endogenous retrovirus group K3 member 1)
- KCTD20 (potassium channel tetramerization domain containing 20)
- BMP8A (bone morphogenetic protein 8a)
- FAM120C (family with sequence similarity 120 member C)
- SPRED1 (sprouty related EVH1 domain containing 1)
- SMTN (smoothelin)
- GLRX2 (glutaredoxin 2)
- ACTL8 (actin like 8)
- HECW2 (HECT, C2 and WW domain containing E3 ubiquitin protein ligase 2)
- SGSH (N-sulfoglucosamine sulfohydrolase)
- UNC5B (unc-5 netrin receptor B)
- GPANK1 (G-patch domain and ankyrin repeats 1)
- ZBTB8A (zinc finger and BTB domain containing 8A)
- PDGFRL (platelet derived growth factor receptor like)
- MFSD8 (major facilitator superfamily domain containing 8)
- ARHGEF19 (Rho guanine nucleotide exchange factor 19)
- VIM (vimentin)
- ZNF749 (zinc finger protein 749)
- SLC9B2 (solute carrier family 9 member B2)
- GALNT11 (polypeptide N-acetylgalactosaminyltransferase 11)
- MCFD2 (multiple coagulation factor deficiency 2, ER cargo receptor complex subunit)
- RCBTB1 (RCC1 and BTB domain containing protein 1)
- PLEKHA7 (pleckstrin homology domain containing A7)
- APBB1 (amyloid beta precursor protein binding family B member 1)
- TBC1D14 (TBC1 domain family member 14)
- SNX33 (sorting nexin 33)
- SIRT2 (sirtuin 2)
- SVIP (small VCP interacting protein)
- EHF (ETS homologous factor)
- LRP10 (LDL receptor related protein 10)
- PROSER3 (proline and serine rich 3)
- KCTD18 (potassium channel tetramerization domain containing 18)
- SPPL3 (signal peptide peptidase like 3)
- ADAMTS7 (ADAM metallopeptidase with thrombospondin type 1 motif 7)
- LANCL3 (LanC like family member 3)
- PTK6 (protein tyrosine kinase 6)
- BSN (bassoon presynaptic cytomatrix protein)
- MINDY2 (MINDY lysine 48 deubiquitinase 2)
- ATXN2 (ataxin 2)
- YAE1 (YAE1 maturation factor of ABCE1)
- BLOC1S2 (biogenesis of lysosomal organelles complex 1 subunit 2)
- ERMARD (ER membrane associated RNA degradation)
- RCAN1 (regulator of calcineurin 1)
- TOMM40L (translocase of outer mitochondrial membrane 40 like)
- DCLK2 (doublecortin like kinase 2)
- CCDC66 (coiled-coil domain containing 66)
- ITGB1 (integrin subunit beta 1)
- B3GNT3 (UDP-GlcNAc:betaGal beta-1,3-N-acetylglucosaminyltransferase 3)
- DOP1A (DOP1 leucine zipper like protein A)
- RMDN2 (regulator of microtubule dynamics 2)
- NBEAL1 (neurobeachin like 1)
- DUSP5 (dual specificity phosphatase 5)
- CLCN6 (Cl-/H+ antiporter 6)
- ZNF823 (zinc finger protein 823)
- ZSCAN29 (zinc finger and SCAN domain containing 29)
- TIGD5 (tigger transposable element derived 5)
- FBXW2 (F-box and WD repeat domain containing 2)
- PTP4A2 (protein tyrosine phosphatase 4A2)
- SLC35B1 (solute carrier family 35 member B1)
- APOO (apolipoprotein O)
- SGCE (sarcoglycan epsilon)
- TMEM230 (transmembrane protein 230)
- ZNF551 (zinc finger protein 551)
- IL10RB (interleukin 10 receptor subunit beta)
- TRIM9 (tripartite motif containing 9)
- ZBTB46 (zinc finger and BTB domain containing 46)
- LYST (lysosomal trafficking regulator)
- FEM1C (fem-1 homolog C)
- DDX46 (DEAD-box helicase 46)
- LSM11 (LSM11, U7 small nuclear RNA associated)
- TRIM39 (tripartite motif containing 39)
- BRD8 (bromodomain containing 8)
- YOD1 (YOD1 deubiquitinase)
- PPP1R26 (protein phosphatase 1 regulatory subunit 26)
- AGTPBP1 (ATP/GTP binding carboxypeptidase 1)
- SLC6A8 (solute carrier family 6 member 8)
- SOCS2 (suppressor of cytokine signaling 2)
- TNFSF9 (TNF superfamily member 9)
- ZNF14 (zinc finger protein 14)
- PPFIBP1 (PPFIB scaffold protein 1)
- COX10 (cytochrome c oxidase assembly factor heme A:farnesyltransferase COX10)
- FN1 (fibronectin 1)
- KHNYN (KH and NYN domain containing)
- SLC29A2 (solute carrier family 29 member 2)
- TIGD1 (tigger transposable element derived 1)
- CNTRL (centriolin)
- NOVA1 (NOVA alternative splicing regulator 1)
- STK40 (serine/threonine kinase 40)
- CDC42SE2 (CDC42 small effector 2)
- SBSN (suprabasin)
- TENT5A (terminal nucleotidyltransferase 5A)
- RMND5B (required for meiotic nuclear division 5 homolog B)
- PIP (prolactin induced protein)
- PRKCG (protein kinase C gamma)
- HDAC8 (histone deacetylase 8)
- TMEM177 (transmembrane protein 177)
- STYX (serine/threonine/tyrosine interacting protein)
- PDIK1L (PDLIM1 interacting kinase 1 like)
- CKAP2L (cytoskeleton associated protein 2L)
- RNF13 (ring finger protein 13)
- SLC23A2 (solute carrier family 23 member 2)
- ZXDB (zinc finger X-linked duplicated B)
- TNNI3K (TNNI3 interacting kinase)
- ART5 (ADP-ribosyltransferase 5)
- FMNL3 (formin like 3)
- BTBD10 (BTB domain containing 10)
- ITGA6 (integrin subunit alpha 6)
- CCDC57 (coiled-coil domain containing 57)
- B4GALT5 (beta-1,4-galactosyltransferase 5)
- ABCA13 (ATP binding cassette subfamily A member 13)
- FBXL15 (F-box and leucine rich repeat protein 15)
- RABL2A (RAB, member of RAS oncogene family like 2A)
- ZBTB44 (zinc finger and BTB domain containing 44)
- ENOX2 (ecto-NOX disulfide-thiol exchanger 2)
- TRDMT1 (tRNA aspartic acid methyltransferase 1)
- RPGR (retinitis pigmentosa GTPase regulator)
- BORCS7 (BLOC-1 related complex subunit 7)
- SPICE1 (spindle and centriole associated protein 1)
- MIMS2 (mitochondrial inner membrane structural 2)
- SELENOW (selenoprotein W)
- OTUB2 (OTU deubiquitinase, ubiquitin aldehyde binding 2)
- PHF1 (PHD finger protein 1)
- CCAR2 (cell cycle and apoptosis regulator 2)
- CMC4 (C-X9-C motif containing 4)
- SOX12 (SRY-box transcription factor 12)
- ZBTB45 (zinc finger and BTB domain containing 45)
- RELCH (RAB11 binding and LisH domain, coiled-coil and HEAT repeat containing)
- CCDC77 (coiled-coil domain containing 77)

Down-regulated or lower (143):
- ADCK1 (aarF domain containing kinase 1)
- ALDH1A1 (aldehyde dehydrogenase 1 family member A1)
- ANKRD46 (ankyrin repeat domain 46)
- ARID5B (AT-rich interaction domain 5B)
- ATP6V0D1 (ATPase H+ transporting V0 subunit d1)
- ATP6V1F (ATPase H+ transporting V1 subunit F)
- B2M (beta-2-microglobulin)
- BAG4 (BAG cochaperone 4)
- BCO2 (beta-carotene oxygenase 2)
- BLOC1S4 (biogenesis of lysosomal organelles complex 1 subunit 4)
- BOLA1 (bolA family member 1)
- BORA (BORA aurora kinase A activator)
- BRF2 (BRF2 general transcription factor IIIB subunit)
- BRK1 (BRICK1 subunit of SCAR/WAVE actin nucleating complex)
- CALHM2 (calcium homeostasis modulator family member 2)
- CASP10 (caspase 10)
- CBY1 (chibby 1, beta catenin antagonist)
- CCDC150 (coiled-coil domain containing 150)
- CDKN1B (cyclin dependent kinase inhibitor 1B)
- CHMP1B (charged multivesicular body protein 1B)
- CHRD (chordin)
- CIAO2B (cytosolic iron-sulfur assembly component 2B)
- CLPP (caseinolytic mitochondrial matrix peptidase proteolytic subunit)
- COL14A1 (collagen type XIV alpha 1 chain)
- COMMD9 (COMM domain containing 9)
- COPE (coat protein complex I subunit epsilon)
- COPS4 (COP9 signalosome subunit 4)
- COPZ1 (coat protein complex I subunit zeta 1)
- COQ9 (coenzyme Q9)
- COXFA4 (cytochrome c oxidase associated subunit FA4)
- CPTP (ceramide-1-phosphate transfer protein)
- CSTF2 (cleavage stimulation factor subunit 2)
- CYB5B (cytochrome b5 type B)
- CYB5D2 (cytochrome b5 domain containing 2)
- CYBRD1 (cytochrome b reductase 1)
- DCTN2 (dynactin subunit 2)
- DDT (D-dopachrome tautomerase)
- DENND11 (DENN domain containing 11)
- DNAAF2 (dynein axonemal assembly factor 2)
- DNAJB5 (DnaJ heat shock protein family (Hsp40) member B5)
- DOHH (deoxyhypusine hydroxylase)
- DTD2 (D-aminoacyl-tRNA deacylase 2)
- DYRK2 (dual specificity tyrosine phosphorylation regulated kinase 2)
- E2F2 (E2F transcription factor 2)
- ECI1 (enoyl-CoA delta isomerase 1)
- EGR1 (early growth response 1)
- ENO1 (enolase 1)
- ERCC6 (ERCC excision repair 6, chromatin remodeling factor)
- ERICH5 (glutamate rich 5)
- F8 (coagulation factor VIII)
- FAM219B (family with sequence similarity 219 member B)
- FAT2 (FAT atypical cadherin 2)
- FRRS1 (ferric chelate reductase 1)
- FTL (ferritin light chain)
- FXN (frataxin)
- GID8 (GID complex subunit 8 homolog)
- GINS2 (GINS complex subunit 2)
- GORAB (golgin, RAB6 interacting)
- GREB1 (growth regulating estrogen receptor binding 1)
- HERPUD1 (homocysteine inducible ER protein with ubiquitin like domain 1)
- HOXA10 (homeobox A10)
- KCNAB2 (potassium voltage-gated channel subfamily A regulatory beta subunit 2)
- KCTD2 (potassium channel tetramerization domain containing 2)
- LGALS1 (galectin 1)
- LRRFIP1 (LRR binding FLII interacting protein 1)
- LTN1 (listerin E3 ubiquitin protein ligase 1)
- LYPLA2 (lysophospholipase 2)
- MED31 (mediator complex subunit 31)
- MGAT5 (alpha-1,6-mannosylglycoprotein 6-beta-N-acetylglucosaminyltransferase)
- MICOS10 (mitochondrial contact site and cristae organizing system subunit 10)
- MYCBP (MYC binding protein)
- MYL6 (myosin light chain 6)
- MYO18B (myosin XVIIIB)
- MYRF (myelin regulatory factor)
- NAXE (NAD(P)HX epimerase)
- NDUFAB1 (NADH:ubiquinone oxidoreductase subunit AB1)
- NDUFB8 (NADH:ubiquinone oxidoreductase subunit B8)
- NEB (nebulin)
- NENF (neudesin neurotrophic factor)
- NFU1 (NFU1 iron-sulfur cluster scaffold)
- NUP62 (nucleoporin 62)
- OSER1 (oxidative stress responsive serine rich 1)
- PAFAH1B2 (platelet activating factor acetylhydrolase 1b catalytic subunit 2)
- PEX19 (peroxisomal biogenesis factor 19)
- PFDN4 (prefoldin subunit 4)
- PKHD1 (PKHD1 ciliary IPT domain containing fibrocystin/polyductin)
- PLCB4 (phospholipase C beta 4)
- PLEKHG6 (pleckstrin homology and RhoGEF domain containing G6)
- PLPP6 (phospholipid phosphatase 6)
- PMF1 (polyamine modulated factor 1)
- POF1B (POF1B actin binding protein)
- PPP1R15A (protein phosphatase 1 regulatory subunit 15A)
- PTPDC1 (protein tyrosine phosphatase domain containing 1)
- QTGAL (queuosine-tRNA galactosyltransferase)
- RAB30 (RAB30, member RAS oncogene family)
- RBMS1 (RNA binding motif single stranded interacting protein 1)
- REX1BD (required for excision 1-B domain containing)
- RHBDF1 (rhomboid 5 homolog 1)
- RNASEH2C (ribonuclease H2 subunit C)
- RPLP1 (ribosomal protein lateral stalk subunit P1)
- RPLP2 (ribosomal protein lateral stalk subunit P2)
- RTRAF (RNA transcription, translation and transport factor)
- RUBCN (rubicon autophagy regulator)
- S100A14 (S100 calcium binding protein A14)
- S100A2 (S100 calcium binding protein A2)
- SELENOI (selenoprotein I)
- SKP1 (S-phase kinase associated protein 1)
- SLC25A46 (solute carrier family 25 member 46)
- SLC35A4 (solute carrier family 35 member A4)
- SMIM12 (small integral membrane protein 12)
- SPATA2L (spermatogenesis associated 2 like)
- SPC24 (SPC24 component of NDC80 kinetochore complex)
- SPIDR (scaffold protein involved in DNA repair)
- SRI (sorcin)
- STMN1 (stathmin 1)
- STMN2 (stathmin 2)
- SZT2 (SZT2 subunit of KICSTOR complex)
- TAF10 (TATA-box binding protein associated factor 10)
- TCEA2 (transcription elongation factor A2)
- TCP11L1 (t-complex 11 like 1)
- TECPR1 (tectonin beta-propeller repeat containing 1)
- TEN1 (TEN1 subunit of CST complex)
- TIMM9 (translocase of inner mitochondrial membrane 9)
- TMEM135 (transmembrane protein 135)
- TNFAIP1 (TNF alpha induced protein 1)
- TPM4 (tropomyosin 4)
- TREX1 (three prime repair exonuclease 1)
- TRIAP1 (TP53 regulated inhibitor of apoptosis 1)
- TRIM29 (tripartite motif containing 29)
- TRO (trophinin)
- TYMP (thymidine phosphorylase)
- UBE2B (ubiquitin conjugating enzyme E2 B)
- UBE2F (ubiquitin conjugating enzyme E2 F (putative))
- UBL3 (ubiquitin like 3)
- UBQLN1 (ubiquilin 1)
- UBQLN2 (ubiquilin 2)
- WHAMM (WASP homolog associated with actin, golgi membranes and microtubules)
- ZBTB4 (zinc finger and BTB domain containing 4)
- ZC3H6 (zinc finger CCCH-type containing 6)
- ZNF100 (zinc finger protein 100)
- ZNF362 (zinc finger protein 362)
- ZNF503 (zinc finger protein 503)
- ZNF576 (zinc finger protein 576)
